Ctla4-Ig Changed Movement Precursors GSE112896 1
Mus musculus, Enrichr library RNAseq Automatic GEO Signatures Mouse

Study: GSE112896
Set type: genes differentially expressed between conditions of a GEO RNA-seq study

Up-regulated or higher (250):
1700020L24Rik, 1810055G02Rik, 3830403N18Rik, 4930438A08Rik, A530064D06RIK, Abtb1, Acap1, Actn1, Acvrl1, Adgrg3, Adpgk, Adtrp, Aff1, Agap1, Agl, AI467606, Aldh2, Alox5, Ankrd22, Ankrd33b, Ano10, Anxa3, Ap3s1-ps1, Arap3, Arhgap23,
Arhgap25, Arhgdib, Arrb2, Atg16l2, Atp2a3, Atxn10, Basp1, Bmpr1a, Brd3, Camp, Card10, Carhsp1, Ccno, Cd101, Cd177, Cd24a, Cd52, Cd55, Cd82, Cd9, Ceacam1, Ceacam10, Cebpe, Cemip2, Cep19,
Chi3l1, Chil5, Chrm1, Chst12, Chst15, Cldn15, Cnn2, Cnot12, Coxfa4l3, Cpne3, Crtac1, Csrp1, Scp2, Cxcl15, Cyfip2, Cyren, Dab2ip, Def6, Dgat1, Dnah6, Drc7, Dynlt1f, Ebi3, Eeig1, Ehd1,
Entpd1, Ets1, Fam222b, Fam32a, Fbxo10, Fmnl3, Fmo5, G0s2, Gca, Gfod1, Glrx, Gm13690, Gm20431, Gm7334, Golim4, Gpc1, Gpr27, Gsdme, Gsn, Gys1, H4c12, Hip1r, Hk3, Hvcn1, Ifit1bl2,
Igf1r, Igf2r, Igfbp5, Igkv10-94, Il1rn, Ipcef1, Itgb2, Itgb2l, Itih5, Kif13b, Kif21b, Klf5, Klhl36, Krt83, Lasp1, Ldlrap1, Lime1, Lin28a, Lrrk2, Lta4h, Ltb, Ltb4r1, Ltf, Ly6g, Ly75,
Map1lc3a, Map4k2, Mcu, Mgll, Mgst2, Mlst8, Mmp25, Mmp9, Mogat2, Mov10, Mrgpra2b, Mrtfa, Msra, Mthfs, Mvb12b, Mxi1, Nbeal2, Ncam1, Ncf1, Ncoa4-ps, Nfe2, Nfu1, Ngp, Nhsl2, Nlrp12,
Nt5e, Orai1, Orm1, Pacs1, Padi4, Pde2a, Pdlim7, Pfkfb4, Pgap6, Pglyrp1, Pilra, Pilrb2, Pip4k2c, Pknox2, Plaur, Plcb2, Pnkp, Pnp2, Ppm1m, Prdx5, Prkcb, Prodh, Prr13, Ptafr, Ptgs1,
Ptov1, Pxn, R3hdm4, Rab37, Rab3d, Rac2, Rbfa, Rbm38, Retnlg, Rflnb, Rhoc, Rinl, Rnaset2a, Rnd1, Rnf144a, Rogdi, RP23-145I16.3, Rps6ka2, Rtn4rl1, S100a8, S100a9, S1pr4, Satb1, Sec22c, Selenon,
Septin5, Sh2b1, Sh2d3c, Sh3bp5, Sin3b, Slc16a3, Slc27a4, Slc2a3, Slc39a11, Slc40a1, Slc9d1, Slfn4, Sned1, St3gal5, Stap2, Sun2, Susd1, Syne1, Sytl1, Tacc2, Tap2, Tbc1d10c, Tbc1d8, Tcn2, Tcp11l2,
Tecr, Timp2, Tmc8, Tmem216, Tob1, Tprg1l, Trem3, Triobp, Trp53inp2, Tst, Unc119, Unc13d, Vamp5, Vasp, Wbp1, Zbtb42, Zdhhc18, Zfand2b, Zfp141, Zfp395, Zfp687, Zfp773, Zfp831, Zfyve27, Zmpste24

Down-regulated or lower (250):
Abce1, AC182748.3, Adam9, Adsl, Afg3l1, Ahr, AI314180, AI607873, Aim2, Alpk1, Ankrd37, Anxa4, Aqr, Arid5b, Arl1, Atg10, Atp7a, Atpaf1, Bbs12, Bmpr2, Btaf1, Btla, Calr, Camsap1, Canx,
Cars2, Casp1, Ccdc141, Cd93, Cdc42bpa, Cdc42bpb, Cep85, Chd9, Chpt1, Cisd1, Cplane1, Cryzl1, Cs, Csrp2, Ctss, Ctu2, Cwf19l1, Cysltr1, Dand5, Dcdc2c, Ddhd1, Ddx21, Ddx28, Dhdh, Dnajc10,
Dock4, Dpagt1, Dr1, Eif3b, Eif3e, Eif3j1, Emb, Emilin2, Enpp2, Eprs1, Esd, Etfa, F13a1, Fam78a, Fars2, Farsb, Fastkd1, Flt1, Ftsj3, Gab1, Gadd45gip1, Galnt7, Gemin4, Gimap3, Gk,
Glcci1, Glrx3, Gm10645, Gm11427, Gm12537, Gm13378, Gm14403, Gm14434, Gm15429, Gm1818, Gm27029, Gm3200, Gm42927, Gm4631, Gm6741, Gm7336, Gm9920, Gvin-ps2, Gvin3, Hacd1, Heatr1, Hnrnpa3, Hus1, Iars1, Ifi30,
Ift122, Ighg2c, Ighv1-69, Ighv1-75, Igkv8-27, Igkv8-30, Igkv9-124, Il6st, Inf2, Ino80, Itpr3, Iws1, Kat14, Kcnj2, Kctd17, Kdg4, Kl, Klra2, Larp1, Lrpprc, Lsr, Lyar, Lztfl1, Mars2, Met,
Mettl6, Mex3d, Mfsd1, Miga1, Mios, Mmgt1, Mmp19, Ms4a4b, Ms4a4c, Ms4a6b, Ms4a6c, Mtap, Mtch2, Mtif2, Mtmr10, Mtx1, Myof, Naa25, Naip3, Naip6, Ndufaf7, Ndufb2, Nme1, Myc, Nop14,
Nsun2, Nudcd1, Ola1, P2ry10b, Pa2g4, Pak1ip1, Pdia3, Pgap3, Pigf, Pim3, Pkd1l3, Pkib, Plekha3, Poglut1, Polg2, Polr1g, Polr3d, Pprc1, Prdx3, Prepl, Psmb2, Ptcd3, Pusl1, Qtrt1, Rad23b,
Rad50, Ralgapa2, Ranbp2, Rbis, Rbm12b1, Rdh13, Resf1, Rmp64, Rps6-ps4, Rps6kb1, Rps8-ps1, Rpusd2, Rsl1d1, Rtraf, Scyl3, Sdad1, Sdr42e1, Slc12a4, Slc16a1, Slc25a5, Slc30a5, Snx10, Soat1, Sppl2a, Spred1,
Srek1, Stoml2, Taf1a, Tars1, Tars2, Tet2, Tfec, Thoc2, Thop1, Tincr, Tlr13, Tlr8, Tmbim1, Tmem126b, Tmem150b, Tmem167, Tmem191, Tnfaip1, Tpd52, Trac, Trio, Trmt61a, Trps1, Ttr, U2surp,
Ubn2, Ubox5, Uck2, Ugt1a6b, Usp14, Usp36, Usp40, Utp14b, Utp18, Vmp1, Vps13c, Vps50, Vrk2, Wdr3, Ythdc2, Ythdf3, Zc3h12c, Zfp106, Zfp277, Zfp82, Zfp937, Zfp970, Zfp971, Zfp994, Zscan26
